Organism: Mus musculus
Source: Enrichr library Microbe Perturbations from GEO
Set type: genes differentially expressed after infection
Resource: http://www.ncbi.nlm.nih.gov/geo/

Up-regulated or higher (193):
Pierce1, Cfap95, 2310031A07Rik, 2310076G05Rik, 3110009E18Rik, 4921509J17Rik, A330033J07Rik, Coxfa4l3, Abhd3, Adm, Agr3, Ahsa2, Ahsp, Slfnlnc, AK129341, Aldh3a1, Apol7a, Apol7c, Asgr1, Atf3, AU016916, Avpr1a, AY036118, Banp, Basp1,
Batf, Bmal1, Bnc1, Bpifb1, Cacna1s, Cacybp, Calcb, Ccl12, Ccl17, Ccl2, Ccl22, Ccl8, Ccn1, Ccne2, Ccr1, Cd3d, Cd5, Cfap144, Cfap53, Chac2, Chchd6, Chil4, Chordc1, Clca1, Clec4d,
Clec5a, Creld2, Cry1, Cst8, Ctse, Cxcl1, Cxcl10, Cxcl3, Cxcl5, Cxcl9, Cyp1a1, Dnaaf19, Dnah7a, Dnaja1, Dnaja4, Dnajb9, Dtx4, Elovl6, Ephx4, Etaa1, Fam3d, Fgf12, Fkbp3, G530011O06Rik, Gbp8,
Gdf15, Gja5, Glipr1, Gm10401, Gm12264, GM19586, Gm19935, GM20249, Gm6658, Gm7072, Gm7536, Gp2, Gypa, H2-Q10, H3c2, H3c3, Hey2, H3c14, H3c15, Hs3st6, Hspa1a, Hspa1b, Hspa2, Hspa4l, Hspa5,
Hspe1, Hsph1, Ifrd1, Il1b, Il1r2, Iyd, Kank4, Kcne2, Lama1, LOC100504128, LOC100505062, LOC100505066, Lonrf3, Lrrc74b, Ly6i, Manf, Map10, Meig1, Mest, Mkks, Mmp3, Mmp9, Ifi211, Mns1, Mtfp1,
Myo1h, Ndufaf5, Nek3, Nfil3, Npas2, Npr3, Obscn, Orm1, P2ry10, P4ha1, Panx1, Ppp1r3b, Ppp1r3c, Ppp2r2b, Prickle3, Rasl11a, Rbp7, Reg3g, Rgs18, Rorc, S100a8, S100a9, Saa3, Scgb3a1, Sdf2l1,
Serpinb1a, Sfn, Sh2d1a, Six1, Slc27a2, Slc2a1, Slc35d3, Slfn4, Slurp1, Spon2, Sprr1a, Stfa2l1, Stip1, Sult1d1, Tekt1, Tes3-ps, Tfb1m, Tfec, Tff2, Tgtp1, Thoc1, Thrsp, Timp1, Tjp3, Tmprss13,
Tubb2a, Tubb2a-ps2, Tubb2b, Tyms, Urah, Wfdc21, Wt1, Xbp1, Xiap, Xlr3b, Yars2, Zcchc10, Zfp119b, Zfp455, Zfp51, Zfp708, Zfp870, Zfp9

Down-regulated or lower (407):
Lamc3, 1500032P08Rik, 1700056N10Rik, 2210016H18Rik, Mrln, 2310035P21Rik, 2610027H17Rik, 2610202C22Rik, 2610319H10Rik, Bltp2, 2610507I01Rik, Snhg26, 2810043O03Rik, 2810405F17Rik, 2810433D01Rik, Resf1, 4432414F05Rik, 4632427E13Rik, 4633401B06Rik, 4831440E17Rik, 4833414E09Rik, 4833417J20Rik, 4833441D16Rik, 4930445K14Rik, 4930518I15Rik,
4933411D12Rik, 4933415E08Rik, 4933439C10Rik, 5330406M23Rik, 5430404G13Rik, 5430405H02Rik, 5430434G16Rik, 5730409N24Rik, 5830407P18Rik, 5830411K21RIK, 5830417I10Rik, 5830427D02RIK, 5830443J22Rik, 5830469G19Rik, 5930427L02Rik, 5930436O19Rik, 6030442H21Rik, 6030487A22Rik, 6430501K19Rik, 6720422M22Rik, 6720427H10Rik, 6720475J19Rik, 8430436C05RIK, 9030407P20Rik, 9030419F21Rik,
9030425L15Rik, 9030425P06Rik, 9230108I15Rik, 9330151L19Rik, 9530082P21Rik, 9630010G10Rik, A130001G05Rik, A130010C12Rik, A130012E19Rik, A130064L14RIK, A130071D04Rik, A130088B03Rik, A230058F20Rik, A330001L22Rik, A330023F24Rik, A430081F14RIK, A430102J17Rik, A430108E01RIK, A530020G20Rik, A630026N12Rik, A930004J17Rik, A930005H10Rik, A930013F10Rik, A930026B05Rik, AA386476,
AA409587, AA415038, AA617406, Acsm3, Adam33, Adamts10, Adap2, Adcy8, Adgre4, Adipoq, Ago2, Ahnak2, AI314760, AI428301, AI503316, Akr1b10, Aldh5a1, Angptl4, Ankrd11, Ano8, Anxa9, Ar, Arap2, Arap3, Arglu1,
Arhgef1, Arhgef15, Arpc2, Atat1, Atosa, Atp5f1c, AU014972, AU014973, AU015263, AU019559, AU021025, AW556556, AW557046, B230214O09Rik, B230325K18Rik, B430007K19RIK, B930025B16Rik, B930096F20RIK, Bach2, BB070754, BB144871, Brd8, C030013E06Rik, C130045F17Rik, C130068B02Rik,
C230007H23Rik, C230037E05RIK, C79242, C79946, C80258, C85445, C920006O11Rik, C920021L13Rik, Ca3, Calu, Ccdc163, Cd19, Cd300lg, Cd37, Cd69, Cdc25b, Cemip2, Chd2, Chd4, Chd7, Chic1, Chka, Chst15, Ciart, Cidec,
Cirbp, Clec1a, Clk1, Clk4, Clpx, Cnot3, Cpeb1, Cped1, Cpt1b, Cspg4, Ctsw, Cuedc1, Cyp26b1, Cyp2e1, D030041H20RIK, D130084N16Rik, D19Ertd409e, D230019N24Rik, D330022H12Rik, D330040H18Rik, D3Ertd34e, D530037H12Rik, D730035F11Rik, D830026I12Rik, Dab2ip,
Dbp, Ddx23, Ddx50, Dleu2, Dnajb14, Dot1l, Dusp7, E030024N20Rik, E230012J19Rik, E330018D03RIK, Ednra, Efhd1, Ephx2, Ephx3, Epor, Exoc3l, Fam53b, Fat3, Fendrr, Firre, Fkbp4, Fn1, Fnbp4, Fus, Gab3,
Gan, Ganc, Gigyf1, Gimap6, Git2, Gli1, Glp1r, Spata31f1b, Gm14964, Platr22, Gm19313, GM19858, GM19913, GM3426, GM3626, Gm3893, Gm5859, Gprc6a, Grk3, Gtpbp2, Guf1, H2-Ob, Hectd1, Heg1, Hexd,
Hhip, Hlf, Hoga1, Hspg2, Iffo1, Igkv15-103, Ikbke, Ints6l, Iqsec1, Irf3, Irs1, Irx1, Itgb6, Itpkb, Itprip, Izumo4, Junos, Kank3, Kcnk3, Klf11, Klhdc8b, Leng8, Lgals4, LOC100503057, LOC100503146,
LOC100503186, LOC100503214, LOC100503888, LOC100505027, LOC100505087, LOC433053, LOC497255, LOC552901, LOC552906, LOC75771, Lpin2, Lrfn4, Lrp1, Magi2, Malat1, Man2b1, Mapk1ip1l, Marchf7, Marf1, Mboat2, Mettl25b, Mettl27, Mir142, Mir17hg, Mir1931,
Mirlet7b, Mirlet7d, Mix23, Mrc2, Mtx3, Muc16, Mup7, Myh6, Myo1d, Naip5, Napsa, Ndel1, Neat1, Neurl3, Nfic, Nfkbid, Nfkbiz, Nisch, Nnat, Noxo1, Nr1d1, Nr1d2, Nr4a1, Nrp, Nup214,
Nynrin, Ogt, Olfm2, Osbpl7, Pagr1a, Paip1, Pank3, Parp4, Pcdhgc4, Pced1b, Pck1, Pcp4, Pdk4, Per1, Per3, Pgm5, Plac9, Plekha6, Plin4, Pnpla6, Ppl, Prdx6, Prg4, Prkg1, Proser1,
Prpf38b, Prpf39, Dep1, Puf60, Pycr1, Rasgef1b, Rbm39, Rbm5, Rbmx, Rdh13, Rhbdl1, Rhobtb1, Rprd1a, Sbno2, Sec16b, Setd3, Sfrp2, Sfswap, Sfxn4, Siglecg, Slc1a5, Slc22a3, Slc24a4, Slc25a45, Slc27a1,
Slc2a4, Slc2a9, Slc47a1, Slc7a10, Smoc1, Sned1, Snhg11, Snhg7, Snrnp70, Srrm1, Srrm2, St8sia2, Sult5a1, Sybu, Taf5, Tafa1, Taok2, Tbc1d23, Tcap, Tcf25, Tet2, Tex11, Tle2, Tln1, Tmem181b-ps,
Tmem219, Tmem254, Tmem45b, Tmem87a, Tnnt3, Traf1, Treml4, Trim30d, Trim41, Trim63, Trp53inp2, Trpc2, Trpm7, Ttc14, Txlnb, Usp40, Utrn, Vamp1, Vipr2, Vps37d, Vsig2, W91776, Wipf3, Xrn1, Zbtb12,
Zbtb20, Zc3h13, Zfp101, Zfp653, Zfp687, Zmym6, Zswim8

Set: Mycobacterium tuberculosis_mouse_lung_GDS4257_microbe:63
Study: GDS4257
